Organism: Homo sapiens
Source: Enrichr library HDSigDB Human 2021
Set type: gene signatures collected for Huntington's disease research
Resource: https://www.hdinhd.org/

Genes (51):
BRMS1L, RAP1B, CELF1, ELP1, RGS7, ZSCAN25, TCP10L, COQ9, REEP5, RACK1, PRKACB, MIB1, RNF152, UNC5A, SLC9B2, UTP14A, RELL2, CDC50A, SLC38A2, KANK2, TET3, SLC7A2, ZNF569, OTUD6B, MX2,
GPM6A, PTK2B, MX1, PJA2, ELMO1, RPL31, RYBP, RAP1BL, CEP192, ALG12, NPNT, ZFAND5, BORCS7, DNM1, ASAH1, BMERB1, NDFIP1, POLR2A, SERPINB9, TMEM74, NEAT1, COL11A1, UTP14C, NR1D2, ITGB8,
PAM

Gene set: Genes Down-Regulated In Mbnl2 Binding Sites In Frontal Lobe From Myotonic Dystrophy 1 Patients Vs Healthy Controls GSE68890
Study: GSE68890
